# CPC004 VCAP 6H-carbamazepine-10.0

Organism: Homo sapiens
Source: Enrichr library LINCS L1000 Chem Pert
Set type: genes differentially expressed after treatment with a drug or compound
Resource: https://clue.io/

Up-regulated or higher (32):
- ADCYAP1 (adenylate cyclase activating polypeptide 1)
- ADH5 (alcohol dehydrogenase 5 (class III), chi polypeptide)
- AMDHD2 (amidohydrolase domain containing 2)
- ARFIP1 (ARF interacting protein 1)
- ARID5B (AT-rich interaction domain 5B)
- ATF7IP (activating transcription factor 7 interacting protein)
- ATP11B (ATPase phospholipid transporting 11B (putative))
- BCAP29 (B cell receptor associated protein 29)
- CALM1 (calmodulin 1)
- CCDC144A (coiled-coil domain containing 144A)
- CCR1 (C-C motif chemokine receptor 1)
- CENPS (centromere protein S)
- CFH (complement factor H)
- CPS1 (carbamoyl-phosphate synthase 1)
- CPSF6 (cleavage and polyadenylation specific factor 6)
- CYP1A2 (cytochrome P450 family 1 subfamily A member 2)
- DCUN1D4 (defective in cullin neddylation 1 domain containing 4)
- DHX9 (DExH-box helicase 9)
- DNAH3 (dynein axonemal heavy chain 3)
- DPM2 (dolichyl-phosphate mannosyltransferase subunit 2, regulatory)
- ERG28 (ergosterol biosynthesis 28 homolog)
- EVA1B (eva-1 homolog B)
- GPAA1 (glycosylphosphatidylinositol anchor attachment 1)
- LGI1 (leucine rich glioma inactivated 1)
- ME2 (malic enzyme 2)
- MOG (myelin oligodendrocyte glycoprotein)
- P2RY13 (purinergic receptor P2Y13)
- PGGHG (protein-glucosylgalactosylhydroxylysine glucosidase)
- PLS1 (plastin 1)
- REX1BD (required for excision 1-B domain containing)
- S100A13 (S100 calcium binding protein A13)
- TRIB3 (tribbles pseudokinase 3)

Down-regulated or lower (42):
- RPA1 (replication protein A1)
- RPL18 (ribosomal protein L18)
- PLSCR2 (phospholipid scramblase 2)
- CTDP1 (CTD phosphatase 1)
- ITM2B (integral membrane protein 2B)
- HSPA13 (heat shock protein family A (Hsp70) member 13)
- REEP5 (receptor accessory protein 5)
- NQO2 (N-ribosyldihydronicotinamide:quinone dehydrogenase 2)
- RREB1 (ras responsive element binding protein 1)
- CD53 (CD53 molecule)
- NPR2 (natriuretic peptide receptor 2)
- DCAF11 (DDB1 and CUL4 associated factor 11)
- BTF3P11 (basic transcription factor 3 pseudogene 11)
- CDKN2D (cyclin dependent kinase inhibitor 2D)
- KCND3 (potassium voltage-gated channel subfamily D member 3)
- PKLR (pyruvate kinase L/R)
- SMNDC1 (survival motor neuron domain containing 1)
- PLXNA1 (plexin A1)
- RFX1 (regulatory factor X1)
- LHX1 (LIM homeobox 1)
- PRX (periaxin)
- KBTBD11 (kelch repeat and BTB domain containing 11)
- CD33 (CD33 molecule)
- FKBP4 (FKBP prolyl isomerase 4)
- SLC3A2 (solute carrier family 3 member 2)
- PLXDC1 (plexin domain containing 1)
- SERPINB13 (serpin family B member 13)
- WASHC3 (WASH complex subunit 3)
- ANKRA2 (ankyrin repeat family A member 2)
- AKT1 (AKT serine/threonine kinase 1)
- RFPL2 (ret finger protein like 2)
- KIF18B (kinesin family member 18B)
- DHX29 (DExH-box helicase 29)
- SIKE1 (suppressor of IKBKE 1)
- REEP4 (receptor accessory protein 4)
- SOX11 (SRY-box transcription factor 11)
- ALDH18A1 (aldehyde dehydrogenase 18 family member A1)
- EDA2R (ectodysplasin A2 receptor)
- SLC29A1 (solute carrier family 29 member 1 (Augustine blood group))
- ACAD8 (acyl-CoA dehydrogenase family member 8)
- NPEPL1 (aminopeptidase like 1)
- PTPRF (protein tyrosine phosphatase receptor type F)
